Organism: Homo sapiens
Source: Enrichr library LINCS L1000 Chem Pert
Set type: genes differentially expressed after treatment with a drug or compound
Resource: https://clue.io/

Up-regulated or higher (64):
- DNAJB2 (DnaJ heat shock protein family (Hsp40) member B2)
- TRIM22 (tripartite motif containing 22)
- MYL9 (myosin light chain 9)
- COL1A2 (collagen type I alpha 2 chain)
- PDGFC (platelet derived growth factor C)
- DUSP1 (dual specificity phosphatase 1)
- DSP (desmoplakin)
- TNS1 (tensin 1)
- FN1 (fibronectin 1)
- COL5A1 (collagen type V alpha 1 chain)
- HPGD (15-hydroxyprostaglandin dehydrogenase)
- REG1A (regenerating family member 1 alpha)
- SPDEF (SAM pointed domain containing ETS transcription factor)
- POSTN (periostin)
- EDN1 (endothelin 1)
- GATA6 (GATA binding protein 6)
- BCL2L1 (BCL2 like 1)
- CXCL12 (C-X-C motif chemokine ligand 12)
- SYBU (syntabulin)
- GPX3 (glutathione peroxidase 3)
- ARG2 (arginase 2)
- MAPK13 (mitogen-activated protein kinase 13)
- ASAH1 (N-acylsphingosine amidohydrolase 1)
- SCGB2A2 (secretoglobin family 2A member 2)
- LOXL1 (lysyl oxidase like 1)
- GDF15 (growth differentiation factor 15)
- RPS27L (ribosomal protein S27 like)
- ATF3 (activating transcription factor 3)
- LUM (lumican)
- DDAH1 (dimethylarginine dimethylaminohydrolase 1)
- SERPINE1 (serpin family E member 1)
- CDKN1A (cyclin dependent kinase inhibitor 1A)
- MYC (MYC proto-oncogene, bHLH transcription factor)
- TAGLN (transgelin)
- H2AC6 (H2A clustered histone 6)
- COL1A1 (collagen type I alpha 1 chain)
- GRB7 (growth factor receptor bound protein 7)
- DDB2 (damage specific DNA binding protein 2)
- LOX (lysyl oxidase)
- COL3A1 (collagen type III alpha 1 chain)
- RFTN1 (raftlin, lipid raft linker 1)
- KRT7 (keratin 7)
- STAP2 (signal transducing adaptor family member 2)
- CYP1B1 (cytochrome P450 family 1 subfamily B member 1)
- CDKN2A (cyclin dependent kinase inhibitor 2A)
- CLDN3 (claudin 3)
- KRT18 (keratin 18)
- ACTA2 (actin alpha 2, smooth muscle)
- MICAL2 (microtubule associated monooxygenase, calponin and LIM domain containing 2)
- GREM1 (gremlin 1, DAN family BMP antagonist)
- SLC2A3 (solute carrier family 2 member 3)
- SDC2 (syndecan 2)
- SPINK1 (serine peptidase inhibitor Kazal type 1)
- GPNMB (glycoprotein nmb)
- SCGB1D2 (secretoglobin family 1D member 2)
- P4HTM (prolyl 4-hydroxylase, transmembrane)
- CCN2 (cellular communication network factor 2)
- ZMAT3 (zinc finger matrin-type 3)
- CCN1 (cellular communication network factor 1)
- GAS6 (growth arrest specific 6)
- H2BC12 (H2B clustered histone 12)
- TFF3 (trefoil factor 3)
- KRT8 (keratin 8)
- ACTG2 (actin gamma 2, smooth muscle)

Down-regulated or lower (33):
- ABCC5 (ATP binding cassette subfamily C member 5)
- AQP1 (aquaporin 1 (Colton blood group))
- CD44 (CD44 molecule (IN blood group))
- COL2A1 (collagen type II alpha 1 chain)
- CSTA (cystatin A)
- ELANE (elastase, neutrophil expressed)
- FABP7 (fatty acid binding protein 7)
- GSTM3 (glutathione S-transferase mu 3)
- IGSF3 (immunoglobulin superfamily member 3)
- IL13RA2 (interleukin 13 receptor subunit alpha 2)
- KCNN4 (potassium calcium-activated channel subfamily N member 4)
- KRT6B (keratin 6B)
- KYNU (kynureninase)
- LCN2 (lipocalin 2)
- MIA (MIA SH3 domain containing)
- NES (nestin)
- NPY (neuropeptide Y)
- NUDT11 (nudix hydrolase 11)
- PHACTR2 (phosphatase and actin regulator 2)
- PITPNC1 (phosphatidylinositol transfer protein cytoplasmic 1)
- PMP22 (peripheral myelin protein 22)
- PRKAR2B (protein kinase cAMP-dependent type II regulatory subunit beta)
- PRKD3 (protein kinase D3)
- PTPRZ1 (protein tyrosine phosphatase receptor type Z1)
- S100A7 (S100 calcium binding protein A7)
- SCRG1 (stimulator of chondrogenesis 1)
- SERPINA3 (serpin family A member 3)
- SOBP (sine oculis binding protein homolog)
- SOX11 (SRY-box transcription factor 11)
- SQOR (sulfide quinone oxidoreductase)
- SRPX (sushi repeat containing protein X-linked)
- ST3GAL5 (ST3 beta-galactoside alpha-2,3-sialyltransferase 5)
- TRIB2 (tribbles pseudokinase 2)

Set: LJP005 A375 24H-BX-912-3.33
